# CPC004 HA1E 6H-ns-1619-10.0

Organism: Homo sapiens
Source: Enrichr library LINCS L1000 Chem Pert
Set type: genes differentially expressed after treatment with a drug or compound
Resource: https://clue.io/

Up-regulated or higher (73):
- ACE2 (angiotensin converting enzyme 2)
- ADAMTS2 (ADAM metallopeptidase with thrombospondin type 1 motif 2)
- AHCYL2 (adenosylhomocysteinase like 2)
- ALPG (alkaline phosphatase, germ cell)
- AP2S1 (adaptor related protein complex 2 subunit sigma 1)
- ARHGAP35 (Rho GTPase activating protein 35)
- ARID4B (AT-rich interaction domain 4B)
- ARPC2 (actin related protein 2/3 complex subunit 2)
- ARPP19 (cAMP regulated phosphoprotein 19)
- ARSL (arylsulfatase L)
- ATP2A3 (ATPase sarcoplasmic/endoplasmic reticulum Ca2+ transporting 3)
- ATP5MJ (ATP synthase membrane subunit j)
- ATP6V0C (ATPase H+ transporting V0 subunit c)
- ATP6V1C1 (ATPase H+ transporting V1 subunit C1)
- ATXN7L1 (ataxin 7 like 1)
- B4GALT7 (beta-1,4-galactosyltransferase 7)
- BIRC3 (baculoviral IAP repeat containing 3)
- BLNK (B cell linker)
- BLOC1S1 (biogenesis of lysosomal organelles complex 1 subunit 1)
- C2 (complement C2)
- CACYBP (calcyclin binding protein)
- CD55 (CD55 molecule (Cromer blood group))
- CD58 (CD58 molecule)
- CD8B (CD8 subunit beta)
- CNPY3 (canopy FGF signaling regulator 3)
- CST8 (cystatin 8)
- CYB5R4 (cytochrome b5 reductase 4)
- EPRS1 (glutamyl-prolyl-tRNA synthetase 1)
- FAT4 (FAT atypical cadherin 4)
- FBXW4 (F-box and WD repeat domain containing 4)
- FN1 (fibronectin 1)
- FRS2 (fibroblast growth factor receptor substrate 2)
- GNAT1 (G protein subunit alpha transducin 1)
- HESX1 (HESX homeobox 1)
- HSPH1 (heat shock protein family H (Hsp110) member 1)
- IDH2 (isocitrate dehydrogenase (NADP(+)) 2)
- IFT81 (intraflagellar transport 81)
- IGHM (immunoglobulin heavy constant mu)
- IL6ST (interleukin 6 cytokine family signal transducer)
- KCNJ12 (potassium inwardly rectifying channel subfamily J member 12)
- MELK (maternal embryonic leucine zipper kinase)
- MFSD1 (major facilitator superfamily domain containing 1)
- MTHFD2 (methylenetetrahydrofolate dehydrogenase (NADP+ dependent) 2, methenyltetrahydrofolate cyclohydrolase)
- NVL (nuclear VCP like)
- PAXBP1 (PAX3 and PAX7 binding protein 1)
- PDE4DIP (phosphodiesterase 4D interacting protein)
- PLS3 (plastin 3)
- PLXDC1 (plexin domain containing 1)
- PLXNA1 (plexin A1)
- PLXNB1 (plexin B1)
- PODXL (podocalyxin like)
- POLR3F (RNA polymerase III subunit F)
- POP5 (POP5 ribonuclease P/MRP subunit)
- PPIB (peptidylprolyl isomerase B)
- PTK2B (protein tyrosine kinase 2 beta)
- RAE1 (ribonucleic acid export 1)
- RASGRF1 (Ras protein specific guanine nucleotide releasing factor 1)
- SLC22A1 (solute carrier family 22 member 1)
- SLC22A5 (solute carrier family 22 member 5)
- SLC29A1 (solute carrier family 29 member 1 (Augustine blood group))
- SLC30A10 (solute carrier family 30 member 10)
- SLC38A6 (solute carrier family 38 member 6)
- SLC3A2 (solute carrier family 3 member 2)
- SNAPC3 (small nuclear RNA activating complex polypeptide 3)
- SPPL2B (signal peptide peptidase like 2B)
- SQLE (squalene epoxidase)
- SRC (SRC proto-oncogene, non-receptor tyrosine kinase)
- SRGN (serglycin)
- SRPK3 (SRSF protein kinase 3)
- SSTR3 (somatostatin receptor 3)
- TBC1D16 (TBC1 domain family member 16)
- TIMELESS (timeless circadian regulator)
- UTP25 (UTP25 small subunit processome component)

Down-regulated or lower (38):
ADK, ADSL, ALDH18A1, ALDH7A1, ARHGAP28, BAIAP3, BAP1, BDH2, BID, CACNB2, CAPRIN1, CDKL3, COX7C, CTTN, CUL9, DKC1, DPY19L2P2, DTNA, DYNLT3, FAM149B1, FBXO7, FERMT2, FOXM1, HAVCR1, ICOS,
IDUA, LMX1B, MLEC, MVB12B, NALF2, PLEKHH3, PTPN21, PTPRC, TXNRD1, WASHC3, YRDC, ZNF451, ZNF79
